Organism: Mus musculus (genes given as human orthologs)
Source: ChEA3 benchmark signatures
Content: genes that go up after a single transcription factor is knocked out, knocked down or overexpressed (GEO study)

Genes (204):
MEFV CKAP4 ITGAX BIRC3 LAYN CD207 SLC2A1 CARMIL1 MT1A CCK FLRT3 PALS1 MAMLD1 AGPAT4 HMGCS1 EMP2 FAM162A PLPP3 DERL3 PCDH7 MAPK11 TIAM1 PDPN HOXA1 PF4
ADSS2 AK4 HSD17B7 IL36G NFKBIE DNAJC3 SPIC OLR1 PRELID2 CYP51A1 ACP3 CXCL3 CAV1 MSMO1 SLC39A14 SRP9 GPR84 SAA3P BNIP3 INSIG1 SQLE HAO1 POLR3G SLC7A11 TIFAB
NT5E TMA16 CD109 LDLR SEMA4A SEL1L3 GPR141 SERPINB12 LMNA EGLN3 FADS2 TARM1 H1-0 COL18A1 DNER PDIA5 PTPRS ATP2B4 VEGFC NQO1 TREML4 NPTX1 FGR GSR IL13RA1
RHOJ MMP8 JDP2 NOTCH1 PANX1 PLEKHH2 ARG1 ELOVL6 PDIA6 PRDX6 SDC1 TIMCC SEMA6D CDC42EP2 MMP9 EEPD1 CYTIP SERINC2 SERPINB2 DUSP9 TTC12 PTGES S100A8 PAPSS1 RND1
SEMA4B FLNB LCN2 MARCO SERPINB8 WWC2 GSTA3 ACSS2 FN1 VCAN BAIAP2 MMP14 KCNJ10 ITGA8 RALGDS SLC4A7 PDIA4 PLAUR CFH SPINT1 GPAT3 GBGT1 SLC36A2 PTGS1 HYOU1
HMGCR LPAR1 SEMA3C CD24 SLC15A2 ERO1A LSS ZFYVE9 FASN CLEC4E ACSL3 LRP8 LYZL4 CCR3 GLUL IER3 KLF7 OLFM1 SLPI GAB1 GDA PPBP ARRDC4 NOP58 ADGRL2
SEPTIN11 NCS1 RNF183 SC5D RASSF8 TSHZ1 MSANTD3 DHCR24 NSDHL HERPUD1 EMB CCR1 SOD2 UCK2 MYO1B PTPRN MYO10 MVD GLIS3 HGSNAT ACSBG1 CRELD2 PDGFA ATRNL1 PLS3
AHRR FDPS AHR PTGIR GJA1 PDE2A FOS IDI1 MET MT2A MPP7 BCOR PROCR DMXL2 FDFT1 IMPDH1 F13A1 GBE1 ACY1 ADORA2B TNFAIP2 ADGRE4P SLC22A4 PALS2 MGST2
AVPI1 SOCS3 STARD4 GPC1

Experiment: STAT1 KO MOUSE GSE48970 CREEDSID GENE 1519 UP
